# GSE202434,GSE202438 13 V 5 TALAZOPARIB HUMAN (part 1 of 2)

Organism: Homo sapiens
Source: Enrichr library RummaGEO DrugPerturbations 2025
Set type: genes differentially expressed after treatment with a drug or compound
Resource: https://rummageo.com/

Up-regulated or higher (1747):
AARS1, AARSD1, AASS, AATF, ABCA1, ABCA2, ABCB6, ABHD14A, ABHD17C, ABHD4, ABI2, ABI3BP, ACACA, ACIN1, ACLY, ACOD1, ACOX2, ACP3, ACP6, ACSL5, ACTMAP, ACTR3B, ACVR2A, ACVR2B, ADAM11,
ADAMTS12, ADAMTS14, ADAMTS6, ADAMTSL4, ADAP1, ADAR, ADCY1, ADCY7, ADCY8, ADCY9, ADD3, ADGRA3, ADGRB1, ADGRE2, ADGRL1, ADGRL2, ADGRV1, ADNP, AEBP2, AFAP1, AFF1, AFG3L2, AFMID, AGO1, AGPAT3,
AGPAT5, AHCY, AHR, AHSA1, AIF1L, AJM1, AK3, AK4, AKAP1, AKAP8L, AKT3, ALAD, ALDH18A1, ALDH1B1, ALDH6A1, ALDH7A1, ALG11, ALKBH1, ALPK1, AMER1, AMIGO1, AMIGO2, AMMECR1, AMOTL1, AMPD2,
ANAPC1, ANGEL1, ANGEL2, ANK3, ANKH, ANKLE1, ANKRD1, ANKRD11, ANKRD13B, ANKRD17, ANKRD27, ANKRD30B, ANKS1A, ANKZF1, ANO8, ANOS1, ANP32B, ANXA1, ANXA10, AP1G1, APBB1, APEX1, APOBEC3C, APOC1, APP,
AQP3, ARAP3, AREG, ARFGEF2, ARHGAP18, ARHGAP23, ARHGAP35, ARHGAP42, ARHGEF10L, ARHGEF25, ARHGEF7, ARID4A, ARIH2, ARL10, ARL9, ARMCX3, ARPIN-AP3S2, ARRDC4, ASIC1, ASMTL, ASPNAT, ASS1, ASTN2, ATF7IP, ATG13,
ATG2B, ATN1, ATP10D, ATP1A3, ATP1A4, ATP2A2, ATP2B4, ATP9A, ATRN, ATXN1L, ATXN2L, ATXN7, AZIN2, B4GALNT3, B4GALT5, BACE1, BACE2, BAG5, BATF, BAZ1A, BBS5, BBX, BCAM, BCAT2, BCKDHA,
BCL3, BCL9, BCL9L, BDH1, BDH2, BDKRB2, BEND5, BET1, BEX3, BHLHE40, BICD2, BLMH, BLOC1S4, BMP1, BMP7, BOD1L1, BPTF, BRD1, BRD3, BRD3OS, BRD4, BRD7, BRIP1, BRSK2, BST2,
BTN3A1, BTN3A2, BTN3A3, C14orf132, C19orf44, C1RL, C2CD2, C2CD2L, C3orf80, C4A, C9orf72, CA12, CABIN1, CACNA2D1, CACUL1, CADM4, CALB2, CALD1, CALM1, CAMSAP1, CAMTA2, CARD11, CARM1, CARMIL1, CARMIL2,
CARMIL3, CASK, CASP4, CBFB, CBR1, CBX8, CC2D1A, CC2D2A, CCAR2, CCDC102B, CCDC134, CCDC136, CCDC28A, CCDC33, CCDC47, CCDC51, CCDC6, CCDC66, CCDC68, CCDC69, CCDC80, CCDC88C, CCN3, CCNB1IP1, CCNG1,
CCNG2, CCNI, CCNK, CCT8, CD33, CD46, CD55, CD74, CDC14A, CDC25A, CDC25B, CDC42BPB, CDC42EP3, CDCA7L, CDCP1, CDH15, CDK12, CDK14, CDKN2A, CDKN2B, CDON, CDS2, CELSR2, CEMIP, CEP41,
CEP95, CERCAM, CERS1, CERS4, CERS6, CES2, CFAP263, CFAP73, CFI, CFLAR, CGREF1, CHD3, CHD4, CHD6, CHD8, CHERP, CHI3L1, CHMP1B, CHMP7, CHPF, CHRM3, CIC, CIITA, CILK1, CIPC,
CISH, CKMT1A, CLASP2, CLASRP, CLCN2, CLCN4, CLCN6, CLDN11, CLDN2, CLEC1B, CLMP, CLN8, CLPTM1, CMBL, CMIP, CNIH3, CNKSR3, CNN3, CNNM1, CNOT1, CNOT6, CNTN6, CNTNAP3, COA7, COASY,
COBLL1, COCH, COG8, COL13A1, COL14A1, COL16A1, COL27A1, COL3A1, COL4A5, COL5A3, COL6A1, COL6A3, COLEC10, COPA, COPS3, COQ4, COQ8A, CORIN, CP, CPE, CPED1, CPOX, CPSF2, CRACD, CRACR2A,
CRBN, CRCP, CREB3L1, CREB3L2, CREG1, CREG2, CRIPT, CRISP2, CRISP3, CRNKL1, CRTAP, CSNK1E, CSNK2A2, CSRNP1, CST4, CST7, CSTF1, CTCF, CTDSPL, CTHRC1, CTNNB1, CTNNBL1, CTPS2, CTSC, CTSL,
CTSZ, CUL4B, CYB561, CYBRD1, CYGB, CYP51A1, CYTIP, DAAM1, DARS2, DBH, DBT, DBX2, DCAF1, DCAF10, DCAF4, DCAF5, DCAF7, DCBLD2, DCP1A, DDB1, DDHD2, DDIT4, DDRGK1, DDX10, DDX19A,
DDX20, DDX24, DDX27, DDX28, DEFB1, DENND11, DENND1A, DENND4B, DENND6A, DGKG, DGLUCY, DHODH, DHRS4, DHRS4L2, DHTKD1, DHX15, DHX33, DHX38, DHX40, DHX8, DIAPH2, DIDO1, DIO2, DIPK1A, DIRAS3,
DIS3L, DIXDC1, DLL1, DMAC1, DMBT1, DMKN, DMTN, DNAAF11, DNAAF2, DNAJA2, DNAJC12, DNAJC22, DNAJC6, DNM1, DNMT1, DOCK11, DOCK6, DOK4, DOK7, DPYD, DPYSL3, DR1, DROSHA, DSG2, DTD1,
DTD2, DUSP4, DUSP5, DUSP6, DUSP7, DYNLL2, DYRK2, ECPAS, EDC4, EDEM1, EDIL3, EEF1A2, EEF2, EEF2K, EEIG2, EFNA5, EFNB1, EFNB2, EFTUD2, EGLN3, EGR1, EGR2, EGR3, EHD2, EHD3,
EHF, EHMT2, EIF1AX, EIF2A, EIF2AK4, EIF2S3, EIF3C, EIF4B, ELAVL1, ELFN2, ELOF1, ELOVL6, ELP2, ELP3, EMP2, ENG, ENKD1, ENO2, ENOX1, ENTR1, ENTREP3, EPB41, EPB41L1, EPCAM, EPHB6,
EPS8, ERCC2, ERCC3, ERCC5, ERI1, ERLIN2, ERN1, ERO1A, ERVMER34-1, ETF1, ETV1, ETV4, EVA1C, EVC, EVC2, EXD2, EXOSC6, EXOSC7, EXT1, EXTL2, EYA3, EYS, F2R, F2RL3, F3,
F8A2, F8A3, FABP5, FAM117B, FAM120A, FAM13A, FAM161A, FAM162A, FAM171A1, FAM78B, FAM81A, FAM89A, FANCD2, FAR2, FARP2, FAXDC2, FBRSL1, FBXL13, FBXL16, FBXL20, FBXO16, FBXO25, FBXO32, FBXO41, FBXO46,
FDFT1, FERMT1, FGD3, FGF14, FGFR4, FHOD1, FKBP11, FKBP15, FKBP4, FKBP7, FLNC, FLVCR1, FMC1-LUC7L2, FMN1, FMNL2, FMNL3, FNBP1, FNDC10, FOCAD, FOSL2, FOXC1, FOXK1, FOXO4, FOXO6, FOXP1,
FOXRED2, FRMD4A, FRMD4B, FRRS1, FRZB, FTO, FTSJ1, FTSJ3, FUBP3, FUS, FUT8, FXN, FYCO1, FZD5, FZD9, GAA, GALNT18, GAP43, GAPVD1, GAREM1, GART, GASK1B, GATAD2A, GATAD2B, GBP1,
GBP2, GCH1, GCNT1, GEMIN5, GFM2, GFOD1, GFOD2, GFPT2, GGT7, GID4, GID8, GINS3, GJA1, GK, GLB1, GLB1L2, GLDN, GLG1, GLRX, GLS2, GLT8D1, GMDS, GNAI1, GNAS, GNG11,
GNG4, GNL3, GNL3L, GNPDA1, GOLGA2, GOLM1, GOLPH3L, GOT2, GPAM, GPATCH8, GPC1, GPC6, GPD1L, GPD2, GPHN, GPR15, GPR161, GPR27, GPRIN3, GPSM1, GPT2, GRAMD1B, GRAP2, GRB10, GRID2,
GRINA, GRSF1, GSE1, GSK3B, GSR, GSTM1, GTF2I, GTF3C4, GTPBP1, GTPBP3, GUF1, GUSB, GXYLT2, GYG2, GYS1, H1-0, HADH, HAS2, HAUS6, HBE1, HCFC1, HCN1, HDAC4, HEATR1, HEATR3,
HEATR6, HEG1, HELZ, HERPUD1, HIBCH, HIC1, HIF1A, HIPK1, HIPK2, HIRA, HIVEP3, HLA-DMB, HLA-DRA, HLA-DRB1, HLA-DRB5, HLCS, HLX, HNMT, HNRNPA1, HNRNPD, HNRNPM, HNRNPU, HNRNPUL2, HOMER2, HOOK2,
HOXA3, HOXA9, HPDL, HPN, HR, HS6ST1, HS6ST3, HSD17B4, HSDL2, HSPA5, HSPD1, HTR7, HTRA2, HTRA3, HYAL3, IARS1, IARS2, ID2, IFI44, IFITM1, IFT172, IFT46, IGDCC4, IGF2, IGFBP3,
IGFBP4, IGFBP5, IL13RA2, IL15RA, IL17D, IL1RAP, ILF3, IMPDH1, IMPDH2, INCENP, INPP1, INPP4A, INPP4B, INSIG2, INSR, INTS10, INTS13, INTS9, INVS, IP6K2, IQSEC1, IRGQ, IRS1, IRX3, IRX5,
ITPR1, JAG1, JARID2, JMY, JPH1, KANSL1, KARS1, KAT6A, KATNB1, KAZN, KCNG1, KCNH2, KCNN4, KCTD12, KCTD3, KDELR2, KDM1A, KDM2B, KDM3B, KDM4C, KDSR, KHK, KIAA0586, KIAA1217, KIAA1549,
KIAA1671, KIF13B, KIF16B, KIF21B, KIF5C, KIF7, KIF9, KIZ, KLF9, KLHL11, KLHL18, KLHL23, KLHL24, KLHL29, KLHL3, KPNA6, KRI1, KRT7, L2HGDH, L3MBTL3, LAIR2, LAMA4, LAMB1, LAMB3, LAMC1,
LAPTM4B, LAPTM5, LARGE1, LARP1, LARP4B, LARS1, LARS2, LBR, LCLAT1, LDLR, LETM1, LGALS12, LGALS3BP, LGR4, LHFPL2, LIAS, LIMCH1, LIX1L, LMAN1, LMNB1, LMTK2, LOC102724023, LOC102724560, LONP1, LONP2,
LONRF1, LOX, LPAR3, LRATD2, LRFN1, LRIG1, LRP8, LRPPRC, LRRC61, LRRC8D, LRRC8E, LSM11, LSM14B, LTBP1, LTBP3, LTBR, LYPD6, LYPD6B, LZTFL1, MACIR, MACROH2A2, MAGEF1, MAK16, MAMDC2, MAML1,
MAML2, MAML3, MAN2B1, MANEAL, MANF, MAP10, MAP2K6, MAP2K7, MAP3K21, MAP3K5, MAP4, MAP4K4, MAPK13, MAPK1IP1L, MAPKAPK3, MAPT, MARCHF3, MARCHF9, MARCKS, MARK3, MARK4, MAST3, MAVS, MAX, MBD4,
MBD6, MBLAC2, MBTPS2, MCC, MCCC1, MCCC2, MCFD2, MCL1, MCM3AP, MDFI, MDFIC, MED12, MED14, MED15, MED25, MED26, MEF2D, MEGF10, MEGF8, MEIS2, METTL17, MEX3A, MFSD2A, MFSD6, MGAT5,
MGRN1, MGST1, MIA3, MID1IP1, MIDEAS, MIMS2, MINDY4, MIPEP, MISO1, MIURF, MKRN2, MLKL, MLLT1, MLLT3, MLLT6, MMAB, MMP1, MNT, MOAP1, MOCOS, MOGAT3, MON1B, MORC4, MPLKIP, MPP3,
MPRIP, MPV17L, MPZL1, MRPL16, MRPL4, MRPL45, MRPS2, MRPS26, MRPS27, MRRF, MSANTD3-TMEFF1, MSI2, MSL3, MSX1, MTA1, MTARC1, MTARC2, MTBP, MTDH, MTHFD1, MTIF2, MTMR4, MTSS2, MTURN, MTUS1,
MXI1, MXRA5, MYBBP1A, MYC, MYCBP2, MYO1D, MYOM3, MYPOP, MYRF, N4BP1, NAA35, NAA80, NAAA, NADK2, NAGPA, NAMPT, NANP, NAT10, NBPF6, NCAM1, NCAPD2, NCBP1, NCKIPSD, NCOA6, NCOA7,
NCOR2, NCS1, NDRG1, NECTIN1, NEIL2, NEK4, NEK6, NEK9, NETO2, NFATC3, NFIX, NHS, NIP7, NIPAL3, NIPSNAP1, NLN, NLRC5, NOB1, NOL4L, NOL8, NOLC1, NOM1, NOP14, NOP53, NOTCH1,
NOTCH2, NPEPPS, NR1D2, NR2F2, NR5A2, NREP, NRIP1, NRP2, NSD3, NSMAF, NSMF, NT5DC2, NTF3, NTS, NUBPL, NUDT16, NUDT21, NUDT3, NUMB, NUMBL, NUP133, NUP160, NUP188, NUP205, NUP210,
NUP214, NUP93, NXPH4, OAF, OBSL1, OGFOD1, OR2T8, OSBP, OSBP2, OSBPL2, OSBPL3, OSBPL5, OSBPL6, OSMR, OTUD1, OTUD7B, OXCT1, OXNAD1, OXR1, OXSM, OXSR1, P2RX5, P4HA2, PABPC1, PABPC4,
PABPN1, PACRGL, PACSIN2, PALD1, PALM2AKAP2, PALS2, PAN3, PAPOLA, PAPSS2, PAQR5, PARP1, PARVB, PATZ1, PBX1, PBXIP1, PCDH7, PCDHA4, PCDHB16, PCDHGB5, PCED1B, PCGF2, PCK1, PCMTD2, PCNX2, PCSK9,
PCYOX1, PCYOX1L, PDCD4, PDE12, PDE1A, PDE4B, PDE4D, PDGFC, PDGFRA, PDK3, PDK4, PDLIM5, PDP2, PDPK1, PDPR, PELP1, PER1, PES1, PET117, PEX26, PEX5, PFAS, PFKFB4, PFKL, PFKM,
PGAP4, PGM2, PGPEP1, PHAF1, PHF2, PHF8, PHGDH, PHKA1, PHKA2, PHKB, PHLDB2, PIH1D1, PIK3R2, PITPNM3, PJA1, PKP2, PLA2G12A, PLAA, PLAAT3, PLAAT4, PLAT, PLAUR, PLCB1, PLCB4, PLD3,
PLD6, PLEK2, PLEKHA2, PLEKHA4, PLEKHA5, PLEKHM3, PLIN2, PLIN4, PLOD1, PLOD3, PLPP6, PLTP, PLXDC2, PM20D1, PMP22, PMPCA, PNMA1, PNN, PNPLA3, PNPLA4, PNPLA6, PODXL, PODXL2, POGZ, POLR1A,
POLR1B, POLR3D, POLR3F, POM121, POM121C, PORCN, POSTN, PPAN-P2RY11, PPARGC1B, PPIF, PPM1A, PPP1R10, PPP1R15A, PPP1R3B, PPP2R5C, PPP3CA, PPP4R3A, PPP6C, PPY, PRDX2, PRDX4, PRDX5, PRICKLE2, PRKAB2, PRKCD,
PRKCSH, PRKD3, PRKX, PRMT2IP, PRMT6, PRNP, PROSER1, PRPF38B, PRPF8, PRPS2, PRR12, PRRC2B, PRSS12, PRSS2, PRSS58, PRTFDC1, PRUNE1, PRUNE2, PRXL2B, PSD3, PSIP1, PSME1, PSMF1, PSTPIP2, PTCH1,
PTDSS1, PTGES, PTGFRN, PTGIS, PTGR2, PTGS2, PTPN1, PTPN18, PTPN23, PTPRA, PTPRE, PTPRF, PTPRG, PTPRK, PTPRM, PTPRU, PTX3, PUM2, PUS7, PXMP2, PYGL, PYROXD2, QARS1, QDPR, QSOX2,
R3HCC1, RAB14, RAB27A, RAB27B, RAB29, RABEP1, RAC2, RAD23B, RAD54L2, RAI14, RALGAPA2, RALGPS2, RAP1GAP2, RAPGEF5, RAPGEFL1, RAPH1, RASA3, RASGRP3, RASL10B, RAVER1, RBBP7, RBBP9, RBFOX2, RBL2, RBM12,
RBM15, RBM20, RBM27, RBM28, RBM47, RBMS3, RBMXL1, RBPJ, RBSN, RC3H1, RCAN1, RCC2, RCL1, RCN1, RCN3, RCOR1, RDH10, RDH11, REEP4, REPS2, RERG, REXO4, RFLNA, RFT1, RFX2,
RFX8, RGS1, RGS14, RGS16, RGS2, RGS4, RGS5, RHAG, RHOBTB1, RHOBTB2, RIC1, RIMOC1, RINL, RIPOR1, RMND5A, RNASE7, RNASEL, RND3, RNF123, RNF125, RNF149, RNF157, RNF168, RNF24, RNMT,
RORA, RORB, RPIA, RPL13A, RPL22L1, RPL3, RPL5, RPL9, RPP14, RPRD1B, RPRD2, RPS6, RPS6KA3, RPS6KA5, RPS6KB1, RPSA, RPTOR, RRBP1, RRP1B, RSAD1, RSBN1, RTL6, RTN4RL2, RUNX1, RUNX2,
RUNX3, RWDD2B, S1PR3, SAFB, SAMD9, SARAF, SATB1, SAV1, SCAF4, SCAP, SCARB1, SCD, SCD5, SCG2, SCLY, SCN10A, SCN5A, SEC16A, SEC23A, SEC24D, SEC31A, SEL1L3, SELENON, SEMA3B, SEMA3G,
SEMA4D, SEMA6B, SERPINA3, SERPINA5, SERPINB2, SERPINB9, SERPINE2, SERPINF1, SERPINH1, SETD1A, SETD1B, SETD4, SETD5, SETD6, SETD7, SETDB1, SF1, SF3A1, SF3B3, SFMBT2, SFPQ, SFXN3, SGK1, SGTB, SH2B1,
SH3BP5, SH3RF1, SHANK3, SHC3, SHCBP1, SHISA5, SHQ1, SHROOM2, SHROOM3, SIKE1, SIM2, SIMC1, SIN3B, SINHCAF, SIPA1L1, SIX3, SKAP2, SLC10A7, SLC12A2, SLC12A8, SLC16A1, SLC16A10, SLC16A6, SLC18B1, SLC19A1,
SLC19A2, SLC1A1, SLC1A3, SLC1A5, SLC1A7, SLC20A1, SLC23A1, SLC25A23, SLC25A25, SLC25A6, SLC2A1, SLC2A10, SLC2A3, SLC30A1, SLC30A7, SLC30A9, SLC31A1, SLC35B4, SLC35C1, SLC35E1, SLC38A5, SLC38A7, SLC39A10, SLC39A14, SLC39A8,
SLC41A1, SLC43A3, SLC44A1, SLC44A5, SLC4A4, SLC6A4, SLC6A6, SLC6A8, SLC7A1, SLC7A11, SLC7A2, SLC7A6, SLC9A3, SLC9A7, SLC9A8, SLC9B2, SLIT2, SLMAP, SLPI, SMARCA2, SMARCA4, SMARCC1, SMARCD2, SMG6, SMIM3,
SMIM44, SMYD3, SNAP25, SNCG, SNRNP200, SNRNP70, SNX27, SNX30, SNX5, SORCS2, SORD, SOS1, SOX12, SOX7, SP100, SPANXA2, SPARC, SPART, SPATA16, SPATA2, SPEG, SPNS1, SPOCK1, SPRED1, SPRY1,
SPTBN2, SPTLC2, SRC, SRCAP, SREBF2, SRGN, SS18L2, SSBP3, SSTR1, ST3GAL1, ST3GAL5, ST3GAL6, ST6GAL1, STAU1, STC1, STEAP1, STK24, STK33, STK35, STRA6, STS, STX17, STXBP2, SUCLG2, SUCNR1,
SUFU, SUGP1, SULF2, SUPT16H, SUPV3L1, SYBU, SYMPK, SYNJ2BP, SYT12, SYTL4, SYTL5, TAB3, TAC4, TACC1, TAF4, TAF4B, TAMM41, TANC1, TANGO6, TARS2, TASOR, TASP1, TBC1D24, TBC1D4, TBC1D5,
TBKBP1, TBL1X, TBX15, TBX3, TCAF2, TCEA2, TCF7L2, TCFL5, TCOF1, TELO2, TENM2, TENT4A, TENT4B, TENT5A, TERF2, TERF2IP, TET1, TET3, TEX10, TFAP4, TFPI, TFR2, TFRC, TGFB1, TGFBR2,
TGFBRAP1, TGIF2, TGM2, THBD, THBS1, THOC3, THRA, TIAM1, TIGD1, TIMM44, TIMP2, TIMP3, TIMP4, TINAGL1, TK2, TKT, TLE1, TLR4, TMC6, TMED8, TMEM131, TMEM131L, TMEM168, TMEM170A, TMEM184B,
TMEM192, TMEM200A, TMEM231, TMEM268, TMEM33, TMEM87B, TMEM91, TMEM98, TMT1A, TNFRSF10B, TNFRSF10D, TNFRSF11B, TNFSF10, TNFSF18, TNFSF4, TNIK, TNKS, TNNC1, TNRC6C, TNS2, TNS4, TOMM20, TOMM34, TOP1, TOP1MT,
TOP2B, TOR1AIP2, TPD52L1, TPD52L2, TPST2, TRABD2A, TRAK1, TRAP1, TRIB1, TRIM14, TRIM38, TRIM9, TRIP6, TRMT5, TRNT1, TRUB2, TSC1, TSC22D1, TSHZ1, TSHZ2, TSKU, TSLIG3A, TSNARE1, TSPAN6, TSPAN8,
TSPAN9, TSPYL4, TTC3, TTC39C, TTC5, TTC7B, TTC8, TTF2, TTI1, TTLL10, TTLL12, TTYH2, TUB, TUBGCP4, TUSC3, TWNK, TXLNG, TXNDC16, TXNIP, UBA7, UBALD1, UBAP2L, UBE2L6, UBE2O, UBP1,
UBR3, UCHL5, UCN2, UGT1A10, UGT1A6, ULBP2, ULBP3, UNC13A, UNC13D, UPF1, UQCC3, URB1, USB1, USP13, USP19, USP2, USP20, USP25, USP32, USP36, USP40, USP42, USP53, USP54, USP7,
USP9X, UTP4, UXT, VAC14, VAPB, VASH1, VASH2, VCAM1, VDR, VIPAS39, VIPR1, VKORC1L1, VPS4A, VWA8, WARS1, WARS2, WASF3, WASHC5, WASL, WDR12, WDR3, WDR35, WDR48, WDR59, WDR82,
WIZ, WLS, WNK2, WNT10B, WRN, WRNIP1, WSCD1, WWC3, WWP2, XAB2, XPO7, XRCC1, XRN2, XYLB, YLPM1, YTHDF1, YY1, ZBTB18, ZBTB47, ZC3H12C, ZC3H18, ZC3H4, ZCCHC14, ZCCHC24, ZCCHC4,
ZDHHC3, ZEB2, ZER1, ZFP36L1, ZFP41, ZFP64, ZFPM1, ZFYVE26, ZHX3, ZMAT4, ZMIZ1, ZMIZ2, ZMYM3, ZMYND8, ZNF142, ZNF175, ZNF197, ZNF275, ZNF280A, ZNF280B, ZNF317, ZNF343, ZNF362, ZNF395, ZNF469,
ZNF480, ZNF496, ZNF503, ZNF512, ZNF512B, ZNF557, ZNF561, ZNF586, ZNF589, ZNF609, ZNF618, ZNF619, ZNF703, ZNF711, ZNF714, ZNF717, ZNF792, ZNF827, ZNF853, ZNG1A, ZNG1E, ZNRF3

Down-regulated or lower (1765):
A4GNT, AAGAB, AAMDC, ABCA5, ABCC2, ABCC4, ABCG2, ABHD15, ABHD3, ABLIM1, ABR, ACAD9, ACOT12, ACOT13, ACTL6A, ACTN4, ACTR1A, ACTR2, ACTR3, ADA, ADAM19, ADAMTS15, ADARB2, ADGRG6, ADI1

Study: GSE202434, GSE202438
